# Monocrotaline-333 uM in DMSO-Rat-Primary rat hepatocytes-1d

Organism: Rattus norvegicus
Source: Enrichr library DrugMatrix
Set type: genes differentially expressed in rat or human cells and tissues after a compound
Resource: https://ntp.niehs.nih.gov/drugmatrix/

Up-regulated or higher (283):
Abcf2, Actl6a, Acy1, Adprs, Anapc2, Anxa5, Ap1ar, Ap2m1, Apoa2, Araf, Arf5, Arfrp1, Atf3, Atg101, Atg16l1, Atp5mc1, Atp5mc2, Atp5pb, Atp6ap2, Atp6v0b, Atp6v1a, Azi2, Babam1, Bap1, Bcas2,
Brd2, Bri3, Bsg, Btg3, Bud23, Bzw1, C1qbp, Cc2d1b, Ccdc86, Ccn2, Ccng1, Cdkn1a, Cdr2, Cfl1, Chchd4, Cisd1, Clp1, Clpp, Clu, Cnih4, Cnn2, Cnppd1, Coa5, Cops4, Cox19,
Cox5a, Cryab, Ctsl, Cxcl1, Cybc1, Ddx1, Ddx24, Ddx27, Degs1, Dennd5a, Dnaja2, Dnajb6, Dnlz, Dnttip2, Dohh, Dot1l, Dpm2, Dus1l, Eef1b2, Eef1g, Ei24, Eif2s1, Eif2s2, Eif3g, Eif4a1,
Eif4e2, Eif5, Enc1, Epcam, Ephx1, Etf1, Fam32a, Fam89b, Fam98a, Fbxo6, Fcf1, Fkbp11, Fxr2, Gadd45a, Gar1, Glod5, Gpnmb, Grn, Gspt1, Gstm1, Hmga2, Hmgn1, Hnrnpa1, Hspb8, Hspbp1,
Ing4, Isg20l1, Itpa, Jagn1, Jtb, Klc1, Kmt2b, Lamtor1, Lcn2, Ldha, Lgals3, Lig4, LOC103690178, LOC689601, LOC690257, Lrrc42, Lyar, Lypla1, Lypla2, Med10, Med21, Mesd, Metap1, Mettl3, Mgat3,
Mgat4b, Mgst1, Micos10, Mrpl16, Mrpl28, Mrpl9, Mrps12, Mrps18b, Mrps30, Mrps7, Mrto4, Mterf4, Myadm, Nap1l4, Naxd, Ncaph2, Ndufaf8, Ndufb10, Ngdn, Nifk, Nit1, Nme1, Nme2, Nop14, Nop58,
Npc2, Nsa2, Nsun2, Ntmt1, Oser1, Osgin1, Parp16, Pdcd2, Pdrg1, Pdzd11, Pelo, Perp, Pfdn2, Phb2, Phlda3, Plcg1, Plekhb2, Plk2, Plrg1, Pmm2, Pmpca, Pole4, Polr2g, Ppp1ca, Ppp2cb,
Ppp2r1b, Prdx2, Prelid1, Prpf38a, Prps1, Psma1, Psma4, Psma5, Psma6, Psmb3, Psmb4, Psmc4, Psmc5, Psmd12, Psmd3, Psmd4, Psmd5, Psmd6, Psme3, Ptges2, Pttg1ip, Pum3, Rab11a, Ran, Rassf1,
Rbm10, Rbm22, Rela, RGD1563521, Rnf10, Rnps1, Rpl23, Rpl32, Rps15, Rps17, Rps3a, Rraga, Rsad2, Rsl1d1, Samm50, Scnm1, Sec11a, Sec22b, Septin2, Sertad1, Sf3b2, Sft2d1, Skap2, Skic8, Slc19a2,
Slc25a3, Slc3a2, Smad5, Snrnp25, Snrpb, Srsf11, Srsf5, Ssna1, Ssr2, Stip1, Stmn1, Supt16h, Tceal9, Tcp1, Terf2ip, Tes, Timcc, Tmbim6, Tmed2, Tmed9, Tmem134, Tmem222, Tmem50a, Tnfrsf12a, Tpd52l2,
Trappc5, Trex1, Trim28, Trir, Trnt1, Tsc22d1, Ttc1, Tuba1b, Tubb5, Txn1, Txnl4b, Tyms, Uba2, Ube2b, Ube2z, Ubl4a, Ubqln1, Unc45a, Urm1, Usp3, Utp3, Utp4, Vdac2, Vps11, Vps29,
Vps72, Wdr12, Wdr18, Wdr77, Ywhag, Zfp219, Zfp330, Zfp36l1

Down-regulated or lower (317):
Psme4, Pkig, Ldhal1, Id3, Kank1, Sorbs1, Spp2, Palm2akap2, Hmgn3, Cpb2, Cxcl9, UGT1A6, Sc5d, Gc, Ola1, Creld2, Cyp2c22, Apoe, RT1-Da, Ptgr1, Rack1, Rnls, C9, Acsl4, C4bpa,
Abcb6, Ctsf, Dlc1, Tagln2, Pecr, Ugp2, Tbca, Wdr1, Arhgap8, Maob, Arl6ip5, Atp5f1c, Serpina3c, Psme1, Rab5if, Cnn3, Serpina3n, Stap2, Enpp1, Flna, Cyp2e1, Tmem205, Pgap6, Ahcy, Serbp1,
Apcs, Ca3, Gclc, Pyroxd2, Msmo1, Sod2, Gda, Agrn, Dram2, Hnrnpk, Cfi, Atp5mc3, Upb1, Asgr1, A2m, Stard10, Cyp3a23-3a1, Vdac3, HSD3B, Swi5, Pkdcc, Pcbp1, Selenof, Cebpd, Cd74,
Mrpl52, Reep6, Nupr1, Mrps33, Vim, Sdcbp, Commd10, LOC120101643, Cyp1a2, Mgmt, Egln1, Zfand6, Orm1, Akr7a3, Nek7, Anpep, Acta2, Cyp3a18, Wbp1l, Ube2e2, Tmem176a, Dnpep, Banf1, Fabp7, Nedd4,
Fads3, Mal2, C4bpb, Rnf7, Pdlim1, Rps8, Snx3, Ndufb8, Gclm, Gsta3, Kat2b, Selenop, Stbd1, Serping1, Alb, Tm4sf4, Apoa1, Tprg1l, Alcam, RGD1561181, Cyp51, Stradb, Ninj1, Fads1, Ppfibp1,
P4hb, Adora3, Mpnd, Cr1l, Cyb5a, Cdc50a, Pigr, Lipc, Tpt1, Rbp1, Sult1a1, G0s2, Myh9, Hp, Itih3, Serpina10, Col18a1, Pccb, Rnase4, Dnajc15, Plaat3, Acadl, Bnip3l, Kpna3, Pitpnb,
Cth, Agt, Tspan3, Cyp2c6, Pgk1, Eif4ebp1, Cpne3, Plg, Rps19, Enpp3, Itih4, Pfdn1, Ergic1, Snw1, Tram1, Tln1, Cxxc5, Ndufb5, Chchd3, Selenbp1, Cdh17, Esam, Pon2, Kmt5a, Ubl3,
RGD1564906, Hikeshi, Fetub, Sorbs2, Ces1c, LOC685548, Rnf130, LOC120102456, Psmb9, Hrg, Park7, Vmp1, Ece1, Gbe1, Reln, Emc10, S100a16, Ankrd13c, Pawr, Mpc1, Taldo1, Adm, Pnrc1, Eif3h, Aldh3a2,
Mbd3, Vtn, Ccl6, Rpl12, Fbxo9, Tns1, Hsd17b6, Pgrmc1, Rarres2, Stat3, Mif, Rps20, Bckdhb, Mrpl18, Pdia3, Sptbn1, Gstp1, Rpl10a, Hadh, Ndufa5, Sqor, Lamp1, Adtrp, Enpep, Rbis,
Tmem97, Kcna2, Rpl39, Cp, Nr0b2, Pcca, Hspa8, Azgp1, Etnk1, Stt3b, C13h1orf115, Tagln, Ccdc47, Atp5f1a, Nipsnap3a, Hprt1, Tmed7, Ugdh, Mtarc2, Tgm2, Slc4a4, Ccl2, Ugt2b15, F10, Hspa5,
Sh3bgr, Cmpk1, Ybx3, C3, Tcea3, Acaa2, Immt, Map2k5, Gamt, Nlgn2, Hnrnpm, Echdc2, Cdh1, Klf6, Serpina3m, Fndc3b, RGD1565157, Havcr1, Bcap31, Cd276, Slc40a1, LOC100125365, Pon1, Apoc1, Dpp4,
Dhrs1, Ddx6, Lamp2, Col4a5, Fth1, Rnf128, Glul, Dstn, Usp5, F5, Tyrobp, Rps11, Shmt2, Hspe1, Gabarap, Abcb11, Pah, Cd302, Osbpl9, Col4a1, Churc1, Gars1, Gsta2, Rbbp7, Cdv3l1,
Erlin1, Psat1, Fez2, Auh, Anp32a, Lhpp, Cyp26b1, Ube2l6, Baat, Nnt, Gstt3, Slc39a4, Atp2b1, C2, Pdlim5, St3gal6, Vegfa
